Organism: Homo sapiens
Source: Enrichr library LINCS L1000 Chem Pert
Set type: genes differentially expressed after treatment with a drug or compound
Resource: https://clue.io/

Up-regulated or higher (21):
TNFAIP6, COL9A3, PTP4A1, HS2ST1, ZNF331, S100P, RELB, GCH1, TFRC, XPO7, LTBP1, TNNC1, COLGALT2, NEBL, PPM1H, VDAC1, FADS1, SEL1L3, CHAC1, TNFRSF10B, TIMP3

Down-regulated or lower (47):
- FGFR1 (fibroblast growth factor receptor 1)
- STAT3 (signal transducer and activator of transcription 3)
- GPX1 (glutathione peroxidase 1)
- AK4 (adenylate kinase 4)
- GPR65 (G protein-coupled receptor 65)
- CENPE (centromere protein E)
- IGL (immunoglobulin lambda locus)
- CD48 (CD48 molecule)
- PRG2 (proteoglycan 2, pro eosinophil major basic protein)
- TM9SF3 (transmembrane 9 superfamily member 3)
- SCGB1D2 (secretoglobin family 1D member 2)
- SERPINA3 (serpin family A member 3)
- CD300A (CD300a molecule)
- IGFBP2 (insulin like growth factor binding protein 2)
- CASP1 (caspase 1)
- MT1E (metallothionein 1E)
- JCHAIN (joining chain of multimeric IgA and IgM)
- IDO1 (indoleamine 2,3-dioxygenase 1)
- TMSB15A (thymosin beta 15A)
- TNFSF10 (TNF superfamily member 10)
- RGS5 (regulator of G protein signaling 5)
- IFI16 (interferon gamma inducible protein 16)
- NRIP1 (nuclear receptor interacting protein 1)
- IRF8 (interferon regulatory factor 8)
- HLA-DRB1 (major histocompatibility complex, class II, DR beta 1)
- MICB (MHC class I polypeptide-related sequence B)
- CDC42EP3 (CDC42 effector protein 3)
- CLEC2B (C-type lectin domain family 2 member B)
- CD74 (CD74 molecule)
- SCGB2A1 (secretoglobin family 2A member 1)
- AZGP1 (alpha-2-glycoprotein 1, zinc-binding)
- CRYM (crystallin mu)
- HACD3 (3-hydroxyacyl-CoA dehydratase 3)
- GSTA1 (glutathione S-transferase alpha 1)
- RNASE6 (ribonuclease A family member 6)
- VCAN (versican)
- TUBB2A (tubulin beta 2A class IIa)
- DIPK1A (divergent protein kinase domain 1A)
- EFEMP1 (EGF-like fibulin extracellular matrix protein 1)
- SORBS2 (sorbin and SH3 domain containing 2)
- HLA-DRA (major histocompatibility complex, class II, DR alpha)
- AKR1B10 (aldo-keto reductase family 1 member B10)
- CXCL10 (C-X-C motif chemokine ligand 10)
- EDN1 (endothelin 1)
- CA2 (carbonic anhydrase 2)
- KRT5 (keratin 5)
- TFAP2B (transcription factor AP-2 beta)

Set: LJP009 PC3 24H-XMD-1499-3.33
